Genes Down-Regulated In Macrophages Vs Monocytes PMID28671693
Homo sapiens, Enrichr library HDSigDB Human 2021

Study: PMID:28671693
Set type: gene signatures collected for Huntington's disease research
Resource: https://www.hdinhd.org/

Genes (411):
ABCG1, ABHD17C, ADAM19, ADGRG1, ADGRG3, ADGRG5, ADORA2A, AFF3, AHCTF1, AKAP12, AKIRIN2, ANK1, ANKDD1A, AREG, ARHGAP23, ARID3B, ARL4A, ARL5B, ATF3, ATG2A, ATP2B1, B3GNT5, BACH2, BANK1, BIK,
BTG2, CALHM6, CASZ1, CBARP, CBFA2T3, CCDC183, CCL18, CCL20, CCL3, CCL3L1, CCL3L3, CCL4, CCL4L1, CCL4L2, CCND2, CCNH, CD247, CD300E, CD55, CD69, CD7, CD79B, CD93, CDC14B, CDC14C,
CDC42EP2, CDC42EP3, CDC42EP4, CDKN1C, CDKN2D, CFAP161, CFAP251, CHD1, CHMP1B, CHRNE, CITED4, CLK1, CLU, CMTM2, CNTF, COL15A1, CREB5, CREM, CSRNP1, CTH, CTSW, CX3CR1, CYB5D1, CYTIP, DAPK2,
DDIT4, DENND2C, DENND3, DMPK, DMWD, DNAH17, DNMBP, DNTTIP2, DUSP1, DUSP2, DUSP4, DUSP5, EAF1, ECE1, EDN1, EFCAB12, EFNB2, EGLN3, EGR1, EGR3, EHD1, EIF1, EIF2AK3, EIF4E, EPHA2,
ERMN, ETS1, ETV3, ETV3L, EXT1, EZR, F2R, FAM117B, FAM222A, FFAR2, FFAR3, FGFRL1, FMNL1, FOS, FOSB, FOSL1, FOSL2, FOXO1, FZD4, G0S2, GABARAPL1, GABARAPL3, GADD45B, GALNT3, GCH1,
GFI1, GIPR, GJC2, GK5, GPCPD1, GPR132, GPR183, GPR42, GPR84, GSTO2, GUCY1A1, GUCY1B1, GZF1, HBE1, HBEGF, HCAR2, HCAR3, HECW2, HELZ2, HES1, HIP1R, HSH2D, ID1, IER2, IER3,
IFFO2, IFI44L, IFITM1, IFITM2, IFITM3, IL1A, IL1B, IL1R2, IL1RAP, IL23A, IL3RA, INHBA, IPCEF1, IQSEC1, IRAK2, IRF4, IRS2, ISG20, ITGA2B, ITPRIP, JAG1, JAM3, JMJD1C, JMY, JUNB,
JUND, KBTBD8, KDM6B, KHDRBS3, KIF18A, KLF12, KLF2, KLF4, KLF5, KLHL15, KLRD1, LBH, LCP2, LEKR1, LIF, LINC-PINT, LMTK2, LOXL2, LPAR5, LPCAT1, LRRC4, LYPD3, MALT1, MANSC1, MAP2K3,
MAP3K8, MAPK7, MAPK8IP1, MARCKSL1, MCL1, MED12L, MEF2D, MEFV, MELTF, MFAP3L, MGAM, MIDN, MIR221, MIR22HG, MIR23A, MIR29A, MIR4435-2HG, MLLT11, MMP25, MN1, MXD1, MYADM, MYBL1, MYLIP, MYOM2,
NAF1, NAMPT, NDEL1, NEAT1, NEDD9, NEO1, NEURL1, NEXN, NFIL3, NFIX, NFKBID, NFKBIZ, NIBAN3, NKD1, NKX3-1, NLGN3, NLRP1, NLRP3, NOCT, NPR2, NR1D1, NR4A1, NR4A2, NR4A3, NRARP,
NTNG2, NUAK2, OASL, OLR1, OSM, OTUD1, P2RY12, P3H2, PDE1C, PDE2A, PDE4B, PDE4D, PELI1, PELI2, PER2, PHACTR1, PHKG1, PHLDA2, PHLDB1, PIP5K1B, PITPNM2, PLAUR, PLCB1, PLCXD2, PLD4,
PLK2, PLXNA4, PMAIP1, PMEPA1, PNP, PNPLA8, POLR1F, PPCDC, PPIF, PPM1J, PPP1R15A, PPP1R16B, PPP1R3B, PRMT9, PTGS2, PTPRS, PURB, RAB37, RAB39B, RABGEF1, RANBP2, RARA, RASGEF1B, RASGRP2, RASSF5,
RBKS, REC8, RELT, REM2, RGS1, RGS2, RHOB, RHOH, RIPK2, RIPOR2, RNU11, RORA, RRP12, RYBP, SAMD4B, SCHIP1, SCNN1A, SELL, SEPTIN1, SERPINB9, SETBP1, SEZ6L, SFT2D3, SH2D6, SH3BP4,
SHISAL2A, SIK1, SKI, SLC16A6, SLC22A4, SLC24A4, SLC25A37, SLC2A14, SLC2A3, SLC38A1, SLC38A5, SLC7A5, SMAD3, SMAGP, SMIM5, SNAI1, SOCS2, SOX6, SPAG1, SPAG5, SPATA13, SPIB, SPNS3, SPOCK2, STARD5,
STK17B, STX11, STX1A, SYNE2, TAGAP, TAL1, TAMALIN, TBC1D7, TENT5C, TET2, TEX14, TGIF1, THAP2, THBD, TIPARP, TLE3, TMCC2, TMEM154, TMEM217, TMEM217B, TMEM52B, TMEM71, TMEM8B, TNFAIP3, TNFRSF12A,
TNFSF10, TNFSF14, TNFSF15, TNFSF8, TP53INP2, TPPP3, TRAF4, TREM1, TREML2, TRIB1, TRIB2, TRIM58, TRIM62, TRMT6, TSC22D2, TSPAN9, TSPOAP1, TSPYL2, TTC19, ULK1, UPP1, USP36, VEGFA, VIPR1, VPS37B,
WEE1, YPEL5, ZAP70, ZBP1, ZBTB43, ZC3H12A, ZDBF2, ZEB1, ZFP36, ZNF703, ZNF711
